Organism: Homo sapiens
Source: Harmonizome dataset LINCS L1000 CMAP Signatures of Differentially Expressed Genes for Small Molecules
Set type: small molecule perturbation
Association: gene-small molecule associations by differential expression of gene following small molecule perturbation
Measurement: gene expression by L1000 assay

Increased expression (41):
- 1060P11.3
- ABCC3 (ATP binding cassette subfamily C member 3)
- ADIRF (adipogenesis regulatory factor)
- ASRGL1 (asparaginase and isoaspartyl peptidase 1)
- CD8A (CD8 subunit alpha)
- CDC25B (cell division cycle 25B)
- CHRDL1 (chordin like 1)
- CRABP1 (cellular retinoic acid binding protein 1)
- DUSP6 (dual specificity phosphatase 6)
- EFEMP1 (EGF-like fibulin extracellular matrix protein 1)
- F13A1 (coagulation factor XIII A chain)
- F2RL1 (F2R like trypsin receptor 1)
- FABP4 (fatty acid binding protein 4)
- FEZ2 (fasciculation and elongation protein zeta 2)
- FGFR3 (fibroblast growth factor receptor 3)
- GARRE1 (granule associated Rac and RHOG effector 1)
- GFUS (GDP-L-fucose synthase)
- GSTA1 (glutathione S-transferase alpha 1)
- GZMA (granzyme A)
- GZMK (granzyme K)
- H2BC12 (H2B clustered histone 12)
- H2BC5 (H2B clustered histone 5)
- H3-3B (H3.3 histone B)
- HDAC6 (histone deacetylase 6)
- IDO1 (indoleamine 2,3-dioxygenase 1)
- IGF1R (insulin like growth factor 1 receptor)
- JUN (Jun proto-oncogene, AP-1 transcription factor subunit)
- KCNK1 (potassium two pore domain channel subfamily K member 1)
- KIT (KIT proto-oncogene, receptor tyrosine kinase)
- MYO5C (myosin VC)
- P4HTM (prolyl 4-hydroxylase, transmembrane)
- PLA2G2A (phospholipase A2 group IIA)
- PLEK2 (pleckstrin 2)
- PROM1 (prominin 1)
- PRSS3 (serine protease 3)
- RGL1 (ral guanine nucleotide dissociation stimulator like 1)
- SERPINB5 (serpin family B member 5)
- SLC7A7 (solute carrier family 7 member 7)
- SPINT2 (serine peptidase inhibitor, Kunitz type 2)
- STX1A (syntaxin 1A)
- ZFPM2 (zinc finger protein, FOG family member 2)

Decreased expression (52):
AKAP12, ATF5, ATP1B1, BMP7, BST2, CADM1, CCL2, CXCL8, DDIT4, DERA, DHCR24, DHCR7, FABP7, FDX1, FLRT3, GSTT1, GULP1, HACD1, HMOX1, IDH1, LAPTM4B, LMO4, LOXL1, LRIG1, ME1,
MLLT11, NEFH, NFKBIA, NR2F6, NREP, NSDHL, P4HA2, PCCB, PCP4, PDGFA, PGC, PON2, PSMB8, QPRT, RAC2, RAD23B, SC5D, SLC39A14, SNAP25, SOAT1, SPP1, TBX2, TM7SF2, TNFAIP3, WNT5A,
YAP1, ZKSCAN1

Gene list: BRD-K88573743_A443654_HS578T_24_h_0.04_um
